Organism: Homo sapiens
Source: Harmonizome dataset LINCS L1000 CMAP Chemical Perturbation Consensus Signatures
Set type: small molecule perturbation
Association: gene-small molecule associations by differential expression of gene following small molecule perturbation
Measurement: gene expression by L1000 assay

Increased expression (242):
RFC2, DNAJC22, CHRNB1, ATF3, PDE1B, TWF2, PDIA2, ANKRD1, ZNF91, LIAS, VILL, FER, AMDHD2, GAST, DIO3, METRN, ZKSCAN1, SLC50A1, ADGRG1, RIPOR1, LGI2, LRRC23, H2AZ2, SDF2L1, ZC4H2,
BAG1, CLDN18, LIPF, NFKBIE, HEMK1, CETN2, DNAJC1, GINS4, COMMD3, KLF6, NT5C, PDLIM1, ABCG2, GABRD, PPID, PCDHA3, GCK, GSDMD, NMB, DAP3, TBC1D22A, HES1, OARD1, ALX3, HAAO,
IER3, MR1, BSPRY, NUPR1, PRELID3A, PGC, TAPBPL, PRR34, CORO2A, GADD45G, MAFF, ERCC1, CRIP1, STAT3, NOS3, GPR161, GKN1, RPAIN, CD1B, MVD, SLC6A7, UNC5B, TTYH1, PYCR3, SPCS3,
STOML1, PDE11A, PPARG, GUF1, LYZ, SACK1E, VIPR2, DSTN, RPS27, HABP4, ABAT, SRR, PALLD, SECTM1, ESPN, PMVK, SLC13A2, FGF6, TRIM16, PARN, HILPDA, CDH22, RAB32, HS1BP3, RHOB,
POMC, SCAND2P, CCDC134, RSL1D1, CDKN1C, ADCY2, CTSS, KDELR3, EIPR1, ROM1, KRT34, CCS, SOX2, NFKBIA, NHERF4, CERS6, MRPS18A, TRIP4, ZNF394, B3GNT3, SIT1, PDIA5, PRLH, CCDC92, PDK1,
S100A3, HPCAL1, HDAC11, RPL27, CPA4, CCDC85B, STYXL1, VAMP8, GPR162, TSC22D1, SHANK1, MXD4, FAM107A, ISG20, CEND1, ADGRE5, KCNA4, SLC14A2, PCDHA5, CD177, LDLR, IL18BP, ALOXE3, PLEKHA1, S100A4,
CLDN15, CD55, GFAP, GNB1L, POM121, NDUFAF3, MRPS10, CAMK1D, TFF2, TULP1, OVOL1, RAB40C, IQCK, OPTN, OPLAH, BPHL, NUBPL, WWOX, STON1, KLK14, CDK20, MAK, INPP1, SFMBT1, MANF,
MYH6, TNFRSF21, LTB, RAB11FIP1, PHYHIP, POLR2J2, CYP4F11, RABAC1, KRT33A, UBE2V1, BARX1, PRSS3, CCN6, RGCC, NHEJ1, GNPDA1, POF1B, SLC4A4, TPPP, NIP7, GPRC5B, SCNN1D, MATN4, SOX9, PTN,
TSPAN31, RLBP1, PHYH, PRKCG, ZNF428, LRRN3, HS3ST2, SLC29A1, SST, ADM2, COLGALT2, APOO, PLCH2, TPSG1, ARFIP2, MXI1, CHI3L2, BTNL8, MIPEP, SLC17A5, NSMCE4A, CRTC1, SULT1A1, KRT75, NAA80,
JOSD1, IDI2-AS1, KCNAB3, KRT9, IRAK4, PHAF1, SNN, NINJ1, NRXN1, TCP11L1, CCK, COQ3, RPL9, CDK5, GTF3A, SPACA9, TFDP2

Decreased expression (296):
SNX19, HS3ST3A1, SETD1B, RBM25, SUPT16H, AREL1, CSE1L, USP22, DEPDC1, BCOR, ZCCHC14, RPRD2, PARP1, SLAMF1, DNMT3B, HELZ, PRCC, PPP2R1B, MAPK1IP1L, BACE1, MAP3K4, RBL2, EVC, CUL5, TBK1,
ATMIN, FAF2, G3BP1, KPNA2, DDX41, PSME3, NOL9, FOXN2, RBM12B, CDK13, ZNF318, OTUD4, ZMPSTE24, TAF4, TPX2, KLHL29, STAU1, NUP62, ARID1A, MAML1, MED13, RECK, NUP153, SMARCA4, CLINT1,
PPP4R1, LPAL2, HMGB3, PI4KB, GTSE1, TBC1D2B, CHERP, CKAP5, EIF3B, CDCA8, USP21, UBE2Z, MSH6, GMNN, ZCCHC2, TYMS, ZNF217, TNIP3, NCAPD3, SLIRP, CDC42EP3, CNOT6, KMT2A, ARID4A, TROAP,
RAC1, ASIC2, TMEM39B, H2BC12, FAM193B, ASPM, UBXN2B, CSTF3, LATS1, ZNF208, CDK12, TERF1, RAF1, AP5M1, S100PBP, GOLGA8H, GOLGA8A, APPBP2, CPNE3, SIM1, RACGAP1, RAD21, GSE1, SRSF11, AUTS2,
NPVF, DENR, NID1, AURKA, SMC3, WDR59, RAD54B, PLCB4, NPLOC4, UQCRB, CCNF, UBE2C, SF3B4, MAP3K5, HLTF, EPOR, CENPF, PCCA, SKP2, ZNF410, CTCF, USP32P2, ICE1, MAP3K9, RIPOR2,
SFPQ, RASSF8, OTUD3, TOP2A, IL1RAP, GBF1, SUSD6, NT5E, GLDC, KRTAP5-9, NAA50, FBXO5, CYP3A7, INPP5B, CDK1, MRM2, KMT2B, ADGRL2, AMOTL2, PCF11, CREBBP, LTN1, XPO1, YTHDF3, TM9SF2,
SPP2, FBXO21, GSPT2, CUL3, UTP3, TGS1, TOPORS, SRPRB, TAF2, LUC7L3, KIF13A, MTOR, HSPA2, DPYD, CHD8, CKAP2, MDN1, WAPL, PIK3R1, YLPM1, PARP2, ARHGEF12, PRKAB2, RNPEP, SUOX,
RAD54L2, ZBTB38, FOCAD, NFS1, INTS15, LRP6, CHST4, SYNJ1, USP48, SMNDC1, RASA1, L1TD1, ZFP64, ADAR, RPL23AP32, PTTG1, PSEN1, BAZ2B, ACBD3, ATP5ME, PRR14L, MECP2, SMG7, ZNF335, FRAT2,
TBCD, DPF2, PTDSS1, LRRC14, FOXM1, RBPMS, PSG4, ARMC9, RFX7, DCAF4, CYP7B1, SENP5, DICER1, COIL, PSMG2, BRWD1, BRD4, AP2M1, ACSL4, GUCY1A2, FNBP1, HERC4, MYCBP2, XPO7, SMARCC2,
REST, POU2F1, EXD2, RANBP17, POU5F1B, MMP7, POMT1, ZNF302, BARD1, ELOC, CBX3, CARM1, CDC25A, ESPL1, ZEB2, ICMT, FOXI1, RBM4B, PLXNA1, H2AX, TMX1, FBXW11, SIGLEC1, PRRC2C, HIF1A,
COL4A4, TBC1D13, ANGPTL3, KIF20A, ATG2B, LINC00588, LRRC40, DROSHA, GPSM2, PRUNE1, USP10, PIK3CD, LAMP3, COL4A3, PPP2R3A, GIMAP6, EED, VTI1B, UBP1, SHROOM2, DKC1, ATG14, RBM26, PRPF3, CHTOP,
BRD1, ARFGEF1, AASDHPPT, ATP1A1, CDH2, KDM3B, CELF1, INTS6, BPTF, TFAM, TFCP2, DLGAP5, CNGB3, ANP32E, MORC3, NOL11, ZNF257, RBPJ, CDC23, PLPPR4, ZNF211

Gene list: BRD-K13196166
